Organism: Homo sapiens
Source: Enrichr library LINCS L1000 Chem Pert
Set type: genes differentially expressed after treatment with a drug or compound
Resource: https://clue.io/

Up-regulated or higher (82):
AASS, ALOX5AP, ASCC3, AKT1, ANGEL2, CUL4A, HSD17B11, DNAJC6, HLF, JPT2, BLK, SGF29, GABRR2, BABAM2, ITSN2, CALM1, PLS1, KRT84, ASPN, ALDH3B1, TMCO1, MAN2B1, CFH, CALHM2, ASIC2,
IQGAP1, CREBBP, CCDC30, ADCY9, CDKN2D, PPIL2, GAPDH, CCDC144A, RETREG2, ADAMTS8, MAPKAPK5, MNAT1, CTF1, ETAA1, CD209, CACNA1I, DDR2, DACT1, DECR2, CREB3L1, XK, NRSN2, DIO3, ATP6V0C, NRTN,
STX1A, GPER1, C2, CDC14A, ADH5, ATG9A, AKT3, DPM2, PTGDR, ESYT1, ALMS1, ETF1, TPI1, SYNGR3, GYPA, CASKIN2, DPYSL4, ARHGEF3, COPE, DGKE, ARTN, DNAJB4, APOE, MEST, ADCYAP1,
ELAVL1, ITGA8, PKP3, H2BC8, DLGAP2, CAPN10, CYLD

Down-regulated or lower (47):
ACOX1 ACSL5 ADGRE3 AKR1C1 ASNS ATOX1 ATP5F1C C19orf53 C7 CABIN1 CASP3 CD40 CHRNA4 CNOT4 CPNE6 CR2 CTTN CUL9 CYP2C9 DNAJC9 EED EFCAB14 EIF4EBP1 FKBP4 FXYD7
GRAMD4 GUCY1A2 H2AC6 HLA-DRA HS6ST1 HSPG2 IKBKE ITGB4 ITPK1 JMJD6 NPAS2 OGT OLFML2B PODNL1 PRKACA SHB SMNDC1 TAF6 TGFBR2 TPD52L2 TRAM2 UBE3B

Gene list: CPC019 VCAP 24H-BRD-K89451433-10.0
